# LJP007 HT29 24H-SB-216763-10

Organism: Homo sapiens
Source: Enrichr library LINCS L1000 Chem Pert
Set type: genes differentially expressed after treatment with a drug or compound
Resource: https://clue.io/

Up-regulated or higher (40):
- ARMCX3 (armadillo repeat containing X-linked 3)
- CXCL14 (C-X-C motif chemokine ligand 14)
- DDX3Y (DEAD-box helicase 3 Y-linked)
- DHDDS (dehydrodolichyl diphosphate synthase subunit)
- DNAJB1 (DnaJ heat shock protein family (Hsp40) member B1)
- ELK3 (ETS transcription factor ELK3)
- EPCAM (epithelial cell adhesion molecule)
- GEM (GTP binding protein overexpressed in skeletal muscle)
- GUCY1A1 (guanylate cyclase 1 soluble subunit alpha 1)
- HMOX1 (heme oxygenase 1)
- HSPA4L (heat shock protein family A (Hsp70) member 4 like)
- IFRD1 (interferon related developmental regulator 1)
- IGHD (immunoglobulin heavy constant delta)
- IGKC (immunoglobulin kappa constant)
- IGL (immunoglobulin lambda locus)
- IGLJ3 (immunoglobulin lambda joining 3)
- JMJD6 (jumonji domain containing 6, arginine demethylase and lysine hydroxylase)
- KCNK1 (potassium two pore domain channel subfamily K member 1)
- KLHDC10 (kelch domain containing 10)
- LAMA3 (laminin subunit alpha 3)
- MALL (mal, T cell differentiation protein like)
- MBNL2 (muscleblind like splicing regulator 2)
- MGP (matrix Gla protein)
- PHLDA1 (pleckstrin homology like domain family A member 1)
- PLEKHB2 (pleckstrin homology domain containing B2)
- PPAT (phosphoribosyl pyrophosphate amidotransferase)
- PPFIA1 (PPFI scaffold protein A1)
- PRDX2 (peroxiredoxin 2)
- RBM47 (RNA binding motif protein 47)
- REEP5 (receptor accessory protein 5)
- SEC22B (SEC22 homolog B, vesicle trafficking protein)
- SLC5A3 (solute carrier family 5 member 3)
- SPATS2L (spermatogenesis associated serine rich 2 like)
- SQSTM1 (sequestosome 1)
- SRP72 (signal recognition particle 72)
- STX3 (syntaxin 3)
- TCIM (transcriptional and immune response regulator)
- TM4SF1 (transmembrane 4 L six family member 1)
- XPOT (exportin for tRNA)
- ZMYM2 (zinc finger MYM-type containing 2)

Down-regulated or lower (68):
AIF1, ALB, ALCAM, ALDH5A1, AMIGO2, ANXA11, AQP1, ARG1, C1R, C6, C7, CDKN1C, CFD, COLEC11, CPS1, CRELD2, CRISP3, CSRP1, CXCL12, CYB5A, DUSP6, EIF2S3, ERBB2, FLNC, FOXO4,
FSTL1, GAS1, GATA2, GATM, HBB, HMGCS2, HPGD, JPT2, KCNMA1, KLRK1, LEPR, LOXL1, MAGEA12, MAGEA3, MAGEA6, MAOB, MARCKSL1, MT1X, MYC, NIPSNAP1, PCLAF, PDCD4, PEG10, PIP, PLAT,
PLLP, PRKCA, PTX3, PUF60, PXDN, RPA3, S100P, SGK1, SLPI, SMAD3, SORL1, SRSF5, STMN1, SUPV3L1, TMEM50A, TMSB15A, TNC, WNT5A
